Gene list: Rofecoxib-111 uM in DMSO-Rat-Primary rat hepatocytes-0.67d
Species: Rattus norvegicus
Database: Enrichr library DrugMatrix
Set type: genes differentially expressed in rat or human cells and tissues after a compound
Resource: https://ntp.niehs.nih.gov/drugmatrix/

Up-regulated or higher (398):
A2m, Abcc2, Abhd17c, Acads, Ace, Acsl1, Acsl4, Acta1, Acta2, Adm, Adora3, Agt, Ajuba, Ak3, Akr1a1, Akr1b15, Amfr, Ang, Ankrd13c, Anp32a, Anxa2, Anxa5, Ap2m1, Apoa1, Apoa2,
Apoc1, Apoe, Appbp2, Arf4, Arfgef1, Arih1, Arl1, Arl8b, Asgr1, Atp5f1c, Atp5f1d, Atp5mc1, Atp5mf, Atp6v1a, Azgp1, Bag3, Baz1b, Bex3, Bin1, Bms1, Bri3, Btg2, Bzw1, C13h1orf115, C1h11orf98,
C1qbp, C1s, C4bpb, Ca3, Camk2g, Canx, Ccdc43, Ccdc51, Ccl2, Ccn2, Cd276, Cd63, Cdh1, Cdh17, Cdv3l1, Cebpd, Cfl1, Chmp5, Chordc1, Cisd1, Cisd3, Clk2, Clta, Clu, Cnn2,
Cnn3, Cog2, Cog3, Col4a1, Comt, Cox5a, Cp, Cr1l, Creg1, Creld2, Cryab, Csgalnact2, Ctf1, Ctsl, Cxcl1, Cxcl9, Cyb5a, Cycs, Cyp1a1, Cyp26b1, Cyp2c11, Cyp2c22, Cyp2e1, Cyp51, Dclre1a,
Ddx21, Ddx39a, Ddx50, Dennd5a, Dennd6a, Depp1, Dgat2, Dio3, Dmac2, Dnaja2, Dot1l, Dpyd, Dsp, Dusp2, Dusp22, Dusp3, Dync1i2, Dynll1, Eef1b2, Eef1g, Egln1, Eif2b4, Eif3a, Eif3h, Eif4a1,
Eif4ebp1, Eif5, Elovl1, Emc3, Enpp3, Ephx2, Esam, Esd, Ethe1, Fabp1, Fads3, Fahd2a, Fam120a, Fam162a, Fam216a, Fat1, Fetub, Fez2, Fgb, Fkbp11, Fkbp1a, Furin, Gabarap, Gbe1, Gc,
Gclm, Gdi2, Gfer, Glmp, Glod5, Gnptg, Gpm6a, Gripap1, Grk2, Grpel1, Gsta2, Gstm1, Gstp1, Gtf2b, Hdhd5, Herc4, Hhex, Hif1a, Hipk2, Hmga2, Hmgn1, Hmox1, Hnrnpm, Hprt1, Hsd17b6,
Hspa5, Hspa8, Hspe1, Iars1, Ibsp, Id3, Itgb1, Itm2c, Itprid2, Jpt2, Kcna2, Klf6, Pnp, Kmt5c, Ldha, Lmbrd1, LOC100910973, LOC685548, Lrp2, Lrrc42, Lypla2, Macroh2a1, Mag, Man2c1, Manf,
Map2k5, Mapk6, Marcksl1, Mast4, Med1, Mfge8, Mfn2, Mgat3, Mgat4b, Mgmt, Mgst1, Mrpl41, Mrps28, Mrps30, Mrps35, Msmo1, Mst1, Mtmr11, Mtus1, Myadm, Myh9, Ndrg1, Ndufa3, Ndufb7, Nedd4,
Nek9, Neu1, Nfe2l2, Nlgn2, Nme1, Nnt, Nop53, Npc2, Npm1, Nptn, Nptxr, Nqo1, Nr0b2, Nr1h3, Nubp1, Orm1, Paics, Pccb, Pdia3, Pdlim1, Pdlim5, Pdrg1, Pecr, Pfdn2, Pgam1,
Pgap6, Pi4ka, Pigu, Pkp2, Plaat3, Plat, Plbd2, Plec, Pmvk, Pole4, Polr3a, Popdc2, Ppfibp1, Ppif, Ppp2cb, Pqbp1, Prdx1, Prelid1, Prkci, Prkd2, Prkra, Prps1, Prr13, Psenen, Psma6,
Psmb4, Psmc1, Psmd2, Psme3, Ptpn2, Pts, Pttg1ip, Rab11a, Rab6a, Rabl6, Rack1, Rars2, Rbm10, Rbm8a, Rbp1, Reep6, Renbp, Rfwd3, RGD1561117, RGD1561181, RGD1565157, Rheb, Rmi1, Rpl12, Rpl23,
Rpl29, Rpl32, Rpl35a, Rpl39, Rps11, Rps3a, Rps5, Rps6, Rps7-ps20, Rps8, Rraga, Rrp7a, Rufy1, S100a10, Scamp2, Scp2, Sdf2l1, Sec11c, Septin2, Serpina10, Serpinb9, Sert1, Sertad1, Sft2d1, Shmt2,
Slain2, Slc27a2, Slc2a1, Slc35e3, Slc3a2, Slc40a1, Slc6a18, Smad5, Smim26, Smox, Sod1, Sod2, Sox4, Sparc, Spcs3, Spp2, Ssr2, Stap2, Stip1, Stk10, Stk38, Stmn1, Stt3b, Sult1a1, Tacr1,
Tagln, Tagln2, Tardbp, Tbca, Tceal9, Tgoln2, Timm8a1, Tm4sf4, Tm9sf2, Tmbim6, Tmed10, Tmed2, Tmem175, Tmem222, Tmem50a, Tor1b, Tpp1, Tpt1, Trappc10, Trpc4ap, Trpm7, Tsc22d1, Ttn, Tuba1b, Tubb4b,
U2surp-ps1, Uap1l1, Ube2j2, Ube2r2, Ubl3, Ubqln1, UGT1A6, Uqcrh, Vdac2, Vegfa, Vkorc1, Vps11, Vps72, Wbp1l, Xpo1, Xylb, Yars1, Ybx1, Ybx3, Ypel3, Ywhag, Zfp36l1, Zfp688

Down-regulated or lower (202):
Srsf5, Stmp1, Cpq, Apoo, Atp5mc2, Psma5, Adam15, Uqcrc2, Cstb, Stx4, Calm2, Wsb2, Clcc1, Mat2b, Rps17, Pon1, Oas1k, Mrpl53, Cpb2, Fth1, Mvk, Pfdn1, Il15, Ywhah, Rbis,
Ip6k1, Ddx6, Rbbp7, Tmem205, Srsf11, Micos10, Wbp2, Cks2, Atp6ap2, Cyp3a18, Gstt3, S100a16, Ephx1, Slc2a9, Aldh3a2, Bsg, Fcf1, LOC684894, Comtd1, Babam2, Ncln, Rpl6, Vdac3, Ndufb5, Myo9b,
Dhrs1, Lbp, Rnh1, Yrdc, Nup37, Rnf10, Masp1, C2, Larp7, Plg, Zfx, Cox7b, Serpina3c, Ppa1, Selenop, Armc10, Hp, C5h1orf174, Gnb1, Cdc50a, Gusb, Tmem43, Dst, Puf60, Ttc19,
Hcfc1r1, Rps15, Clpp, Lurap1l, Sc5d, Sft2d2, Ube2l6, Mterf4, Adss2, Lcn2, Tmem14c, Parp2, Akr7a3, Itih4, Vtn, Icam1, Arl6ip5, Hspa4, Serp1, Plpp7, Rnase4, Tulp3, Mkln1, Timm13, C18h18orf32,
Tmed7, Stk3, Tmod3, Vmp1, Camk2n1, Fnbp4, Hsbp1, Dnajb9, Ninj1, Acadl, Cnp, Pigr, Ak2, Tmem128, Psmb7, Ube2g2, Swi5, Hadh, Hmgn3, Alb, Ldhal1, Ppie, Nme2, Havcr1, Slc2a2,
Atp5po, Tsku, Lamp1, Fam111a, Taldo1, Psme1, Trappc13, Snrpd1, Slc22a18, Pgm2l1, Hnrnpa1, Aplf, Isy1, Tmem176a, Acadvl, Snw1, HSD3B, Anapc2, Selenow, Hadhb, Mrps5, Proc, Polr1h, Cfi, Acaa2,
Hirip3, Tars1, Sdhb, Cox7a2l, Cxcl11, Tprg1l, Apcs, Aldh16a1, Lgals3bp, Jtb, Dnajc15, Uqcc2, Rps20, Irf7, Pgk1, Msrb1, Mrps12, Kcnj8, Cops9, Shfl, Copz1, Usp18, Cideb, Pgrmc1, Rexo2,
Dus1l, Ube2b, Usp48, Ctsd, Mpc1, Arhgef7, Rarres2, Grhpr, Lgals3, Hrg, Ddi2, Atosb, Cops6, Cd2ap, Abcf1, Ptgr1, Pnpla2, Psmb3, Txn1, Arhgef18, Ndufb8, Dalrd3, Orc6, Rnf19a, Fabp7,
Kdelr2, Cox18
